Gene list: A549 ITSA-1 1ΜM 24H
Species: Homo sapiens
Database: Enrichr library Sciplex Drug Perturbation Signatures 2025
Set type: genes differentially expressed after treatment with a drug or compound
Resource: https://jaspar.elixir.no/

Up-regulated or higher (500):
AAAS, AAK1, ABCC1, ABL1, ABR, ABTB3, ACADVL, ACTN4, ACTR1A, ADAR, ADNP, AFF4, AHCTF1, AKR1B1, AKR1B10, AKR1C1, ALCAM, ALDH1A1, ALDH3A1, ALKBH7, ALS2, ANKLE2, ANKS1B, ANXA1, ANXA2,
AOPEP, APOOL, ARF3, ARHGAP18, ARHGAP35, ARHGAP5, ARHGEF1, ARHGEF12, ARID1A, ARID1B, ARID4A, ARPC3, ASAP1, ASPM, ATL3, ATOSA, ATP1B3, ATP2B1, ATP6V0D1, ATP7A, B3GAT3, BABAM2, BAX, BIRC6, BMP1,
BMPR1A, BMPR1B, BMPR2, BRAT1, BRCA2, BRI3BP, BSG, C1GALT1, C5, CACNA2D1, CACNB2, CACNB4, CADM2, CALM1, CALR, CAMKMT, CARS1, CAV1, CAVIN1, CBFA2T2, CBFB, CC2D1A, CCNB1IP1, CCT3, CD109,
CD81, CDC50A, CDK12, CDKAL1, CEACAM6, CEBPZ, CELF1, CEMIP2, CENPI, CEP128, CEP152, CEP250, CHAF1A, CHD9, CLIC1, CLPTM1L, CLU, CNKSR3, CNNM1, COG5, COPB1, COX4I1, CREM, CTNND1, CTSD,
CUEDC1, CUX1, CYP1B1, CYP24A1, CYP4F11, CYRIB, DAB2IP, DAPK1, DARS1, DCAF4, DDX3X, DDX51, DHCR24, DHCR7, DHDDS, DICER1, DLG5, DMWD, DNM3, DNMBP, DST, DTL, DTNBP1, EEF1B2, EGFR,
EGLN1, EHD2, EIF3B, EMC10, EMC7, EMP2, ENO1, EPDR1, EPHX1, EPN1, EPS15L1, ETFB, EYA3, FAM120A, FAM174C, FAM193A, FAM50A, FANCL, FARP1, FBXL20, FCHSD2, FGFR1, FLII, FLNA, FLNB,
FN1, FOXN2, FRYL, FUT8, FXYD2, FXYD5, GALNT1, GALNT15, GANAB, GAPDH, GCN1, GEMIN4, GIGYF2, GLS2, GMNN, GNAS, GNB1, GOLGA3, GPATCH2, GPATCH4, GPC1, GPHN, GPRC5A, GPX2, GRAMD1B,
GSK3B, GYS1, H2AZ1, HACD3, HCFC1, HDAC9, HIBCH, HIF1A, HIP1, HMGCS1, HMOX1, HSP90AA1, HSPH1, HUWE1, ICMT, IDH1, IDS, IGFBP4, INF2, INO80, INO80D, INPP4B, IQCB1, ITGAV, ITSN2,
JARID2, JMJD1C, JUP, KCTD1, KDM5B, KIAA2013, KIF1C, KIFC3, KPNA4, KRT18, KRT19, KRT4, KRT7, KRT8, KRT81, KRTAP11-1, KTN1, LAMB1, LDHA, LDLRAD3, LGALS3BP, LHFPL2, LIN28B, LMF2, LMNA,
LOC112694756, LPCAT3, LPP, LRRC28, LRRFIP1, LRSAM1, LSM12, LY6E, MAGED1, MAGT1, MAML2, MAML3, MAN1A2, MAP7, MBNL1, MCM8, MCMBP, MDM2, MECP2, MELTF, METTL15, METTL27, MKNK1, MOSMO, MRC2,
MRPS27, MRTFB, MSN, MTA1, MTERF4, MUSK, MYL6, MYOF, N4BP2L2, NAA25, NBR1, NCK1, NEMF, NFIB, NINL, NIPBL, NOP2, NPAS2, NPTN, NR2F2, NSD3, NSMCE4A, NSRP1, NT5C2, NTHL1,
NTS, NUCB1, NUDC, OAZ1, OS9, OSBP, P3H4, PA2G4, PAQR5, PARK7, PCDHB16, PCSK7, PDIA6, PDS5B, PDXK, PDZD2, PDZD8, PEDS1, PFN1, PGRMC2, PHACTR4, PHF14, PHGDH, PKM, PLEC,
PLEKHA7, PLOD2, PLPP1, PNN, POLA1, POLR2L, PPA1, PPARG, PPFIA1, PPP1R21, PPP2R2C, PPP6R1, PRCP, PRDX5, PRKCI, PRP4K, PRSS23, PSD4, PSMB5, PSMB7, PSMC2, PTBP1, PTBP2, PTGES3, PTMS,
PTPN11, PTPN14, PUDP, PXDN, PYGB, R3HDM2, RAB5A, RAB8A, RABGAP1, RAPGEF2, RCOR3, RDH10, RDH11, RHBDD3, RILPL2, RNASE3, RNASEK, RNF216, RNF38, ROBO1, ROCK1, ROCK2, RORA, RPL19, RPL23,
RPL29, RPL8, RPLP2, RPS11, RPS12, RPS6KA6, RPS6KC1, RPUSD1, RSF1, RUFY1, RUSC2, RUVBL2, RYBP, RYK, S100A10, S100A4, S100A6, SAP30BP, SCAI, SCAMP2, SCARB2, SCD, SDC1, SECISBP2L, SEM1,
SEPTIN6, SERPINB6, SERPINE1, SETX, SHKBP1, SIK3, SKA2, SLC11A2, SLC1A5, SLC25A1, SLC27A4, SLC31A1, SLC35B4, SLC35C1, SLC35F5, SLC38A1, SLC6A6, SLC7A5, SLC9A7, SMAGP, SMIM12, SMUG1, SMYD3, SNTB2, SNX1,
SOS2, SPATS2, SPECC1, SPSB1, SQLE, SREBF1, SRFBP1, SRGAP1, SRPK1, SRPK2, SRSF2, SSH1, SSH2, SSR4, ST3GAL2, STX8, SUPT5H, SYNGR2, SYNJ2, SYT1, SYT13, SYT17, TACC1, TACC3, TAF1D,
TAPBP, TBC1D19, TBC1D4, TBC1D5, TCEA1, TCF7L2, TCP11L1, TCTN1, TDP2, TESC, TET3, TGFBRAP1, THOC2, TIMM13, TLK1, TM4SF4, TM7SF3, TMCC1, TMED3, TMEM135, TMEM214, TMEM97, TMPO, TMTC3, TNFRSF10A,
TNPO1, TOMM40, TPD52L1, TPI1, TPM3, TRAM1, TRIM28, TSEN2, TUBA1A, TUBB4B, TUBGCP2, TUFM, TXNDC15, UBAC2, UBAP2L, UBASH3B, UBB, UBE2E1, UBE2Z, UBL4A, UBR4, UGDH, UNKL, USP14, USP28,
USP33, VEZT, VKORC1, VPS13A, VRK3, WDHD1, WNK1, WWC2, WWTR1, XIAP, XYLB, YARS1, YBX1, ZBTB44, ZC3H13, ZC3H3, ZDHHC9, ZFAND5, ZFC3H1, ZFHX3, ZFP36L1, ZNF106, ZNF487, ZNF562, ZNF800

Down-regulated or lower (500):
PCED1B TXNRD1 NDRG1 ZMYM2 WWC1 NDUFAF6 PTEN KIAA1958 ZNF236 SRRM2 RHPN2 TMEM164 GFM2 HNRNPF BRAF USP34 TGFBR2 MED13L RSL1D1 DIAPH2 MON2 ECE1 MUC5AC MPHOSPH10 TPR
SPOP MEF2A CSE1L MSH3 CCDC91 ADGRL2 IGSF11 EIF4A1 EEFSEC DCBLD2 VAPA UTRN PALS2 REV3L NRP1 NTN4 TFDP2 BICD1 DENND5B LBR ERN1 DCAF1 FOXK1 DGKD RNF213
CLIP1 RNF149 CNOT2 ATF4 SRRM1 IFT81 CSTPP1 TBC1D8 EPS8 MUC5B RBM19 SLC45A4 IGFBP3 PPM1G HECW1 MAGI2 GMDS RNASE12 CYFIP1 LRP10 TMEM120B UBE3A USP32 FZR1 RPS6
CTBP2 HOMER2 MICAL2 TM4SF1 ZFX NFAT5 RPL13A EPAS1 ZC3H12C KIF11 NRIP1 PLCB4 HSP90B1 HNRNPL KDM6A LUC7L3 MTHFD1L SCFD1 SMARCC1 CP ATP9B MKI67 CNTNAP3 PDE7A RC3H2
FOSL1 BRIP1 ERC2 TJP1 PPP1R13B ICE2 RPS9 UBE2R2 TAF15 MYO1B MGA ATXN2 TP63 BBX MTUS1 FOXJ3 STRN3 CENPF VKORC1L1 CRTC3 KMT2C COL4A5 WSB1 NSD1 UPF2
ATAD1 ALKBH5 SCAPER ST3GAL3 MYO1D R3HDM1 TACC2 SIPA1L3 PKP4 CSGALNACT1 RBM6 SFTPA2 MAP4 TNFAIP8 CTNNA1 NFE2L2 DOCK5 STAU1 CMSS1 NFATC3 SDCCAG8 PGGT1B ETV6 ARHGAP26 TP53I3
PTPRG NCOR2 SLC35F3 MLLT3 CCT6A MYO1E OSMR UBE2E2 KDM5A CKAP5 SUPT16H EML4 TNPO3 GEN1 ARFGEF2 PICALM ATP2A2 ATRN HERC4 OSBPL10 PDE8A PCBD2 TOP2A MAN2A1 FAM13B
FTL MTCH2 SEPTIN11 KMT2E MYO9A RHOA PSMD12 ITGB1 BASP1 URI1 NDUFS1 RPTOR EBF1 PRRC2C OSBPL9 USP53 MAPK6 UBA2 FAM222B RNF19A VIRMA PLD5 LCLAT1 TNKS2 RPS18
FAM107B HIPK2 NPM1 HSPA5 CA12 SMIM44 IGF1R MBOAT7 IQGAP1 ITGB5 ANP32A POLR2A FAT1 TFAP2A GPCPD1 TRIO LGR4 ARMC9 CAMK2D PRKCA USP15 ATE1 LIMCH1 SCAF11 SLC25A3
SON LARP1B XRCC5 TRIM14 LARP1 NRF1 NFIA GCLC CAPZB ENOX2 CAMK1D ATAD2B PLAUR ST6GAL2 TMEM87A ATAD2 BRD4 AUTS2 GOLPH3 PAPPA ZNF292 GULP1 SF3B1 PTK2 RB1CC1
CLSTN1 PTPRF EXT1 SLC25A13 DENND4C ZNF280D TUBGCP5 LRPPRC AFG2A PRKCSH FGD6 PALLD ETF1 SLC7A11 SMAD2 LRBA FMN1 STAU2 SUMF1 EIF4B NCOA6 SP3 PLD3 DDX54 RRAS2
HSPA9 SNRPD2 GBE1 ATRX PDE10A GNA12 SESTD1 PTGR1 SERPINA2 MTCL1 HDAC8 TTC28 WASF2 USP8 HPCAL1 FILIP1 SBF2 ADIPOR2 SLC3A2 RBBP6 ZCCHC7 IGF2BP3 TC2N SHANK2 GABRB3
PUM3 CERS6 SGCD CARNMT1 LSM14A FANCI RPL36 GTF2I MIPOL1 VCP IGBP1 SOS1 PREPL MPG TALDO1 CYB5R3 ZNRF3 CACUL1 RPL5 UBE2D2 ELMO1 BUB1B SYNCRIP CATSPERB AP3D1
LNPEP SLC25A43 FOSL2 FA2H RFX3 SQSTM1 TIMP1 PDLIM5 NAA35 EHBP1 RAB1A CPLANE1 PARD3 STK32B CDC42SE2 FGA MALT1 DYRK1A EYA4 PITPNA RPLP0 DCP1A SUGP2 TOM1L1 AGAP1
TTLL10 CFAP36 SLC12A2 KIAA0319L ZNF710 DENND5A SLK RC3H1 SPAG9 LRP8 CTTN NRG1 HAUS6 NLN ABCC3 HM13 RBM33 TFPI CCT4 MIS18BP1 MPRIP KIAA1328 DIS3L2 PRMT3 ADAMTS10
NF1 RPS3 GCNT3 PHYKPL ELP4 ZBTB20 GNPDA1 DCTN2 TP53 DNAJC1 TANC1 SNRNP70 DNMT3A SYAP1 PON2 RBBP8 XPO1 RBM39 CD44 RHOF PTPN4 NUMB RPL28 KAT6A RPS2
CHPT1 ARIH1 PPP4R2 PRDX1 DNAJC22 JAK1 MYADM PPP1R12B LRP6 ZBTB1 OGA MCU TRIP12 IPPK MLLT10 VDAC2 HERC1 IMMP2L SH3PXD2A RAI1 INTS2 DNAJA1 CHLSN SRBD1 RPL7L1
PDE4D SEC24D TUBA1C DHRS3 CEP95 PHLDB2 SINHCAF MAGI3 CERT1 UBE2K THSD4 RRBP1 RSL24D1 SLC23A1 CDK5RAP2 ZKSCAN1 USP9X CCNYL1 ABTB2 TM9SF3 RPH3AL DSCAM PMEPA1 CFDP1 CHD1
CRIM1 SND1 PABPC1 TP53BP1 ALDH3A2 CDK13 CUL1 PCMTD1 ERC1 PPIA METTL8 PARP4 NSMCE2 CAB39 PHACTR2 EDN1 PIR RICTOR GRAMD1A IQGAP2 PPP1R9A MED13 SPTLC2 YWHAQ STIP1
PBX1 CD55 IL18 ASH1L CAMSAP2 RPS19 SLC4A7 EIF3E ETFA LASP1 HNRNPC TRIM9 RASSF3 FBXO11 RBPMS HDAC4 SPIDR PRKDC UGGT1 BICC1 KDELR1 RBFOX3 KYNU USP36 ZSWIM6
